Organism: Homo sapiens
Source: Enrichr library LINCS L1000 Chem Pert
Set type: genes differentially expressed after treatment with a drug or compound
Resource: https://clue.io/

Up-regulated or higher (96):
- AASS (aminoadipate-semialdehyde synthase)
- ABCA1 (ATP binding cassette subfamily A member 1)
- ACTL7A (actin like 7A)
- ADCYAP1 (adenylate cyclase activating polypeptide 1)
- AHR (aryl hydrocarbon receptor)
- ARHGEF12 (Rho guanine nucleotide exchange factor 12)
- ATP1B1 (ATPase Na+/K+ transporting subunit beta 1)
- BCAR3 (BCAR3 adaptor protein, NSP family member)
- BRD3OS (BRD3 opposite strand)
- CAD (carbamoyl-phosphate synthetase 2, aspartate transcarbamylase, and dihydroorotase)
- CAST (calpastatin)
- CBLL1 (Cbl proto-oncogene like 1)
- CD24 (CD24 molecule)
- CDH3 (cadherin 3)
- CPD (carboxypeptidase D)
- CSDE1 (cold shock domain containing E1)
- CTNNAL1 (catenin alpha like 1)
- CXCR4 (C-X-C motif chemokine receptor 4)
- CYP2E1 (cytochrome P450 family 2 subfamily E member 1)
- DCAF11 (DDB1 and CUL4 associated factor 11)
- DNMT1 (DNA methyltransferase 1)
- DPF2 (double PHD fingers 2)
- DYNC1LI2 (dynein cytoplasmic 1 light intermediate chain 2)
- EPHX2 (epoxide hydrolase 2)
- ETS1 (ETS proto-oncogene 1, transcription factor)
- FOXM1 (forkhead box M1)
- GAPDH (glyceraldehyde-3-phosphate dehydrogenase)
- H2BC8 (H2B clustered histone 8)
- HAVCR1 (hepatitis A virus cellular receptor 1)
- HUNK (hormonally up-regulated Neu-associated kinase)
- HUS1 (HUS1 checkpoint clamp component)
- IDUA (alpha-L-iduronidase)
- IER3 (immediate early response 3)
- IER3IP1 (immediate early response 3 interacting protein 1)
- IFNAR1 (interferon alpha and beta receptor subunit 1)
- IFT122 (intraflagellar transport 122)
- IFT81 (intraflagellar transport 81)
- IGFALS (insulin like growth factor binding protein acid labile subunit)
- IGHMBP2 (immunoglobulin mu DNA binding protein 2)
- IL22RA1 (interleukin 22 receptor subunit alpha 1)
- INO80B (INO80 complex subunit B)
- INPP5B (inositol polyphosphate-5-phosphatase B)
- IPO7 (importin 7)
- ITGA2B (integrin subunit alpha 2b)
- ITGA4 (integrin subunit alpha 4)
- ITGB1BP1 (integrin subunit beta 1 binding protein 1)
- ITPR1 (inositol 1,4,5-trisphosphate receptor type 1)
- KCNA2 (potassium voltage-gated channel subfamily A member 2)
- KIAA0894
- LAMP2 (lysosome associated membrane protein 2)
- LILRA2 (leukocyte immunoglobulin like receptor A2)
- LINC00312 (long independently transcribed non-coding RNA 312)
- MAB21L1 (mab-21 like 1)
- MARS1 (methionyl-tRNA synthetase 1)
- MLN (motilin)
- MOG (myelin oligodendrocyte glycoprotein)
- NEMP1 (nuclear envelope integral membrane protein 1)
- NPAS2 (neuronal PAS domain protein 2)
- NPDC1 (neural proliferation, differentiation and control 1)
- NPTN (neuroplastin)
- NR4A2 (nuclear receptor subfamily 4 group A member 2)
- NRCAM (neuronal cell adhesion molecule)
- NRIP3 (nuclear receptor interacting protein 3)
- NRP1 (neuropilin 1)
- NTRK2 (neurotrophic receptor tyrosine kinase 2)
- P2RY13 (purinergic receptor P2Y13)
- PATJ (PATJ crumbs cell polarity complex component)
- PDGFRL (platelet derived growth factor receptor like)
- PDK3 (pyruvate dehydrogenase kinase 3)
- PGAM1 (phosphoglycerate mutase 1)
- PHC1 (polyhomeotic homolog 1)
- PIP4K2A (phosphatidylinositol-5-phosphate 4-kinase type 2 alpha)
- PRPF18 (pre-mRNA processing factor 18)
- PRPF4 (pre-mRNA splicing tri-snRNP complex factor PRPF4)
- PSG3 (pregnancy specific beta-1-glycoprotein 3)
- PTMA (prothymosin alpha)
- PUS7L (pseudouridine synthase 7 like)
- RBKS (ribokinase)
- RNF167 (ring finger protein 167)
- RPA3 (replication protein A3)
- RPAIN (RPA interacting protein)
- SFRP1 (secreted frizzled related protein 1)
- SNX11 (sorting nexin 11)
- SYNRG (synergin gamma)
- SYTL2 (synaptotagmin like 2)
- TAPBPL (TAP binding protein like)
- TBC1D1 (TBC1 domain family member 1)
- TCF12 (transcription factor 12)
- TGM4 (transglutaminase 4)
- TJAP1 (tight junction associated protein 1)
- TM6SF1 (transmembrane 6 superfamily member 1)
- WNT6 (Wnt family member 6)
- WWOX (WW domain containing oxidoreductase)
- YME1L1 (YME1 like 1 ATPase)
- YRDC (yrdC N6-threonylcarbamoyltransferase domain containing)
- ZBTB24 (zinc finger and BTB domain containing 24)

Down-regulated or lower (57):
ABHD5 ADCY2 ANKRD36BP2 ARL4C ARRB2 ATG3 ATP2A3 ATP2C1 ATP6V0C ATP6V1D ATXN7L1 BABAM2 BAX BCR BLNK BLOC1S1 BRD4 C6orf62 CACFD1 CAPRIN2 CCDC33 CCDC40 CCL5 CCNF CD47
CDH2 CDK19 CENPN CPS1 CPS1-IT1 CSPG5 CYP17A1 CYP2A7 DCP1A DEPDC5 DHRS12 DICER1 DNAJC4 DNAL4 DYRK1B EHMT1 ELK1 ESRP2 ESRRA HCG4 HLF INPP1 KCTD5 NAXD PGRMC1
PPP1R17 PRB1 PRKACA QTGAL SLC38A6 SMAD3 TP53BP1

Gene set: CPC003 HA1E 24H-mesoridazine besylate-10.0
